CPC005 A375 6H-trimeprazine tartrate-10.0
Homo sapiens, Enrichr library LINCS L1000 Chem Pert

Set type: genes differentially expressed after treatment with a drug or compound
Resource: https://clue.io/

Up-regulated or higher (48):
KDM4B, NRXN2, RRAGA, ERLIN1, SCARB1, DCAF11, ZSCAN32, MAIP1, MAGOHB, ARHGEF10, FUBP1, RBPJ, CCND1, ADH5, ANGEL2, PPARG, APOC1, ITGB5, IGF1R, XK, ZSCAN2, TBC1D4, CHRNA5, ADAM28, CAPN10,
ANK2, MELK, THAP11, CAPG, ASAP2, TANC2, PGM1, TALDO1, ZSCAN18, ENDOU, ASRGL1, HSD17B11, KCNK5, SOX11, HFE, MNAT1, SNCA, ATP2B1, ATP6V0E1, APRT, ST8SIA3, PTMA, CEP97

Down-regulated or lower (24):
CDK16, DLEC1, EGR1, CBLB, FGA, GNL3L, B3GALT2, CDK10, MRPL24, FTSJ1, DNAJC24, DSP, JMJD7, NPAS1, IGFBP1, GINS2, BRD4, ECEL1, FKBP1A, CUL3, ELK4, DICER1, CCDC25, IL6ST
